Set: BRD-K99633092_-666_A375_6.0_h_10.0_um
Species: Homo sapiens
Database: Harmonizome dataset LINCS L1000 CMAP Signatures of Differentially Expressed Genes for Small Molecules
Set type: small molecule perturbation
Association: gene-small molecule associations by differential expression of gene following small molecule perturbation
Measurement: gene expression by L1000 assay

Increased expression (151):
1060P11.3, ADM, ADPRM, ANKRD12, ARC, ARID4B, ARL4A, ASNS, ASS1, ATF3, ATF4, ATF7IP, BAG3, BAMBI, BCL3, BRD2, BTG1, BTG2, C21orf91, CADM1, CCNL1, CDK7, CDKN1A, CDKN2AIP, CEBPG,
CEP15, CHAC1, CHI3L1, CHI3L2, CITED2, CTH, CYLD, DCN, DDIT3, DDIT4, DENND1B, DHRS2, DNAJB1, DNAJB4, DNAJB9, DUSP1, DUSP5, DYRK3, EEF1A2, EGR1, FN1, FOS, FOSB, FOSL2, GADD45A,
GADD45B, GATA3, GCH1, GEM, H1-2, H2AC6, H2AC8, H2BC12, H2BC12L, H2BC4, H2BC5, H2BC6, H2BC7, H2BC8, H2BC9, H3C10, H4C8, HCFC2, HERPUD1, HMGCS1, HMOX1, HSPA1A, HSPA2, HSPA6, HSPH1,
ID2, IER2, IER5, IFRD1, IGL, INTS6, ISG20, JMJD1C, JMJD6, JUN, JUNB, JUND, KDM3A, KDM5B, KLF2, KLF4, KLF6, KLHL24, LGALS3, LTF, LXN, MAOB, MCL1, MEG3, MGP,
MPO, MUC5B, MYB, MYC, NEFM, NFIL3, NFKBIA, NR4A1, NR4A2, NR4A3, ODC1, OSER1, PCK2, PHLDA1, PHLDA2, PLK2, PMAIP1, PNKP, PNP, PPM1D, PPP1R15A, PSPC1, RELB, RGS2, RHOB,
RLF, RSRC2, RYBP, S100P, SAT1, SCYL3, SIK3, SNX11, SOX9, SRSF7, STAR, TBX2, TGIF1, TIPARP, TLE1, TNFAIP3, TNFRSF12A, TRIB3, TRIM13, TTC39A, TXNL4B, XBP1, ZCCHC8, ZFP36, ZNF165,
ZNF274

Decreased expression (111):
ATP6AP2, SPARC, GSTP1, HLA-DQA1, PLPP2, NPC2, NFIB, PA2G4, IPO5, COX11, TGFBI, SLC16A1, HDAC2, DERA, MSH6, SAMM50, COL4A1, SCNN1A, FCGBP, HDGFL3, VOPP1, LAPTM4B, TMEM14B, COL4A2, VAMP3,
NMU, NR2F6, B3GNT1, NETO2, MARCKS, LEPROTL1, CALU, DPYSL2, MET, LPCAT1, APP, SLC9A6, ENO1, CCND1, FARP1, ANP32A, PARP1, VDAC1, CDCA4, TM4SF1, CKB, LYPLA1, FSTL1, ASPH, MXRA7,
TUBB, HOXA10, TCN1, TSPAN3, HPGD, IFITM3, CIRBP, CALD1, RPA1, PXDN, TRAM1, NDFIP1, HAT1, KCNJ15, LMNB2, CCNA2, TM9SF2, PTP4A2, ATP6V1D, TNS3, CALM1, FGFR3, TFPI2, ATP9A, NDUFC2,
MTSS1, PSCA, WSB2, USP7, LIPA, ABCD3, MPZL1, MAP1B, ADGRA3, CLCA4, RAB2A, CMTM6, GDE1, GREM1, KCNMA1, LOX, GINS1, PGAM1, PRDX1, ANP32E, FAM114A1, HLA-DQB1, DUOX2, SEPHS1, COL1A2,
SRSF1, B4GALT5, VSNL1, IMPA2, HMGA2, STK24, SNX6, HNRNPA0, SEC23A, HMGN3, ERBB3
